GSE117045_1_v_2_amphetamine_mouse
Mus musculus (genes given as human orthologs), Harmonizome dataset RummaGEO Drug Perturbation Signatures

sc line collaborative cross gender male phenotype control saline striatum age ~6 months vs line collaborative cross gender male phenotype overactive saline striatum age ~6 months (RummaGEO, )

Study: GSE117045
Link: https://rummageo.com/term-search?q=GSE117045
Set type: drug perturbation
Association: gene-drug perturbation associations by differential expression of gene following drug perturbation
Measurement: gene expression by RNA-seq

Increased expression (29):
- TMEM229B (transmembrane protein 229B)
- NVL (nuclear VCP like)
- LRGUK (leucine rich repeats and guanylate kinase domain containing)
- GLUL (glutamate-ammonia ligase)
- SLC27A6 (solute carrier family 27 member 6)
- RPS6KA2 (ribosomal protein S6 kinase A2)
- EFCAB12 (EF-hand calcium binding domain 12)
- MROH8 (maestro heat like repeat family member 8)
- EHD1 (EH domain containing 1)
- MYO1E (myosin IE)
- MTCH1 (mitochondrial carrier 1)
- AK7 (adenylate kinase 7)
- EIF4A3 (eukaryotic translation initiation factor 4A3)
- ACACB (acetyl-CoA carboxylase beta)
- SPAG6 (sperm associated antigen 6)
- COQ7 (coenzyme Q7, hydroxylase)
- RPS13 (ribosomal protein S13)
- CFAP44 (cilia and flagella associated protein 44)
- CPN1 (carboxypeptidase N subunit 1)
- MAPK15 (mitogen-activated protein kinase 15)
- CFAP97D2 (CFAP97 domain containing 2)
- WDR93 (WD repeat domain 93)
- ITPR2 (inositol 1,4,5-trisphosphate receptor type 2)
- DNAH3 (dynein axonemal heavy chain 3)
- LRRC18 (leucine rich repeat containing 18)
- FNDC3A (fibronectin type III domain containing 3A)
- TTC16 (tetratricopeptide repeat domain 16)
- CRYGN (crystallin gamma N)
- ADCK1 (aarF domain containing kinase 1)

Decreased expression (15):
CD19, PDZRN3, GCDH, MIP, LAMA4, C5AR1, SYCE2, SSH3, GDPD3, WNT3A, SLC25A51, PXT1, FABP5, CCDC59, NPM3
